Gene set: CSNK1G2 knockdown 96h PC3
Species: Homo sapiens
Database: Enrichr library L1000 Kinase and GPCR Perturbations
Set type: genes differentially expressed after knockdown, knockout, mutation or overexpression of the named gene
Resource: https://clue.io/

Up-regulated or higher (300):
MIER2, KCNQ3, DNAJC13, ZFP2, GGA1, TNR, EFHC2, MAP1LC3C, DECR1, MRTFA, MVP, LRFN3, MXD4, SPECC1L, RBBP6, LARP4B, GADD45A, ERCC2, SLC35F6, NCKIPSD, RNF167, CACNB1, SLC13A3, ZZEF1, CDC7,
COX6A2, MAGEB1, LRRC23, MYH7, PRKCE, KIR3DL3, HOXA4, CORO7, RAB23, TBR1, BNIP2, PNPLA6, FAM182B, F2RL2, MC3R, SEMA3C, MYBPH, ESRRB, ZSCAN9, BZW2, NTHL1, STK3, LIPA, SDK2, RPL19,
CCDC92, DAPK1, LILRA4, RFC1, CBLB, CLUL1, PBRM1, GRB2, MASP2, LAMTOR2, MIIP, WWC3, BYSL, CHRNA9, CCT8L2, HLA-DQB1, CDKL3, ANKRD40, LPCAT1, SERPINB2, JMJD6, CHRNB2, VEGFB, PKNOX1, ZFR2,
POLR2F, HOXA6, FAM86B1, SLC24A1, PRKAB1, PDIA2, KIR2DS2, TTLL12, NRP2, HLA-A, COL9A2, MGAT5, HTR1E, RAD50, GPR31, CC2D1A, FRMPD4, ADI1, RNF187, LPCAT3, FARS2, AP4S1, NEFM, MAGEL2, FGF8,
MAST3, NBR2, HDLBP, FLJ20712, GRIN1, APOC1, INPP5J, ACOT8, TULP2, INTS7, TOP3A, MEAK7, TBC1D22A, POLR1D, CCDC87, TAF13, TSEN2, CDH8, PLLP, H2AC13, LOC100287590, WASL, STXBP5L, TPM4, PAOX,
CEBPZ, MTRF1, DAXX, STMN4, GAPDHS, HSD17B3, DLG4, CCDC22, TIMP2, KCNG1, POLR2C, CHRND, TSSK2, WSCD2, POFUT1, TRMT1L, DDX42, LOC400084, TMEM74B, MARK1, KATNIP, HOMER2, NFYA, RHBDL1, USP9X,
TUBB7P, DRD2, STX6, AKR1C4, EPB41L5, CTNS, SLC22A17, TMEM258, CDK20, ENTREP2, EXTL3, OARD1, ACTN1, BPTF, ANKMY1, SLC12A5, HRH1, IL3RA, MYOZ2, MSH3, ABL2, LRRN2, NFKBIL1, MAST2, SGCG,
CACNA1B, C5, HYDIN, SYT17, GABRR2, RAP1GAP, OR10J1, FOXC2, FAM193A, GLO1, DEPDC5, SDHA, MADD, TTI1, CYB561, ACADL, PRPH2, PRPF40A, E2F2, SOX4, TRMU, PSMD9, ZNF280D, RB1CC1, MTMR14,
NUDT7, PRKCQ, ZNF609, PTPN12, AP2A2, BDKRB2, MAFK, MEF2D, DGUOK, MYH6, DGCR8, PSPH, ALX4, TTLL7, ADAMTS3, NOVA2, TBCD, ARSD, NTN1, ANKRD11, AP1G2, RALGDS, BRF1, EEF1G, DYNC1LI1,
ULK2, HLA-DPA1, MAPRE3, MAPK8IP3, KRT9, MOAP1, GNL3LP1, PAF1, HCN2, TCP10L3, PTGIS, CHD3, PPP1R3A, TSPAN7, MAPK4, IL18BP, SUPT3H, H2BC21, TSC22D3, DISC1, CAMK2B, RBM6, OR7A10, CSGALNACT2, CNPY3,
ITGAM, PTGFR, BLCAP, PLEKHJ1, ANK1, TMEM59L, OR7C1, CPSF4, MAPK13, JUND, ADAMTSL4, CA14, CLUH, CYP4F2, EPN3, IL12A, STOML1, SCN2B, ADK, MYO15A, TRAPPC3, WDR46, CLCN6, ARHGDIG, ATRX,
NGB, RFX1, ARID5B, ATP2B3, CNR1, ACTA1, SZT2, EDC3, TRAPPC6A, RANGRF, SAA4, UBR5, IZUMO4, MRPL41, LYSET, REC8, TSGA10, OTOF, WDFY3, SPP1, PAPPA, SOX5, TLN2, B3GAT3, IL9

Down-regulated or lower (300):
EXT2 TXNRD1 CAPN10 CTAGE1 CDC6 BLZF1 GSC2 TRIP13 GHSR CEACAM3 CPLX2 AKAP4 SERINC3 E2F5 RINT1 AGRN CRYGD PCDH1 UBE2D3 MYO6 GDI1 TUBA8 ZBTB5 EIF4G2 FANCI
ABCC2 FKBP15 NR1I2 SRSF3 OR1G1 EXOSC9 GUCA1B RPLP2 ALK HIVEP3 GYPA DCTPP1 ASCL2 NRG2 BMPR1A ERH PSMD13 CNOT2 PLK4 RBMXL2 PFKFB2 ERO1A MCM3AP CCNT2 KLRD1
ZW10 MUC8 RPL41 DEFB4A CLTC CHMP6 OR2S2 RPL23A CLN6 DKK3 MYO19 PIDD1 LMAN1 FUBP1 RANBP1 CDC45 ZNF778 CD40LG MSH6 SYNJ2BP DCLK2 KIF24 MVD UROS FBXO21
LINS1 LUC7L3 GCM1 PGAM1 GSN-AS1 PRKAG2 OR1D2 CNTN1 DCK CDC25C MGST2 GET3 PIMREG SERPINB6 RXYLT1 DARS2 TXLNG CLCN3 AKR7A2 NUP85 KIFC3 ZNF768 NUP205 OTUD4 USP1
EED KIF18A TMEM50A KRTAP1-3 NFKB1 OCLN JPT2 CCT8 BUB1 ZFY VPS13C SDHD SLC35B1 DHX34 XPNPEP1 SPR FDFT1 PDSS1 EPHB3 CADPS LEMD3 VCP ENDOU RPS29 EWSR1
CMC2 LOC441601 UNC5B MAGT1 TM2D1 TRAFD1 EPB41L4B RPLP0 RPS4X ENAH SYNJ1 RPS24 KIAA0040 CFL1 HSPA12A UBE2I BTRC LMOD1 BMPR1B SNRNP40 RBP3 KREMEN2 PIN1 JAK2 ARHGAP11A
ANXA7 ICAM1 RNF10 HNRNPA0 PFDN5 RAD54B RUVBL1 YJU2B EIF5 RBM34 SIRPB1 LEF1 PNMA3 RFC5 TMEM183A TIMELESS NUCB2 KIF1C SEZ6L GP5 DMXL2 CCNA2 SLC35A1 BCAN MLL4
CCNF POLQ RASSF8 MFSD6 RAB30 POGK APOO ACSL6 CYCS FPR2 KLHDC10 TIAM2 ECD CABP5 TMC7 KRTAP4-7 GPR107 EGOT CA5B LOC284244 ASB4 ZNF174 ABCD1 GNB1 RPS18
SCAF11 RPS13 REXO2 SEC31B SETD3 IPO8 PPARA NUDT1 MAPK8IP2 RPN1 CENPC DEPDC1 IFI16 YY2 WNT10B BRCA1 RPS15A RPS3 NOL12 UGDH TESMIN TAS2R16 MXD1 PPIA PHKG2
DNM1L IL33 GP6 SCNN1D KIF2C SRM PHOX2A RPLP1 HCRTR1 BACE2 HNRNPR EFCAB14 ST8SIA2 EEF1A1 WSCD1 SYPL1 RRN3 GRIP1 CLCC1 SRBD1 ACO1 CENPN FAM184A CEP76 CINP
SLC1A2 PPP1R2C CEP135 DNA2 RPS10 EZH2 GYPB ATAD5 RNLS POLR2L RPL32 SPEN ZFYVE21 EPN2 CD28 POP1 PHC3 LTK PSME3IP1 TRPV5 NCLN CACTIN OLIG2 CREG1 HAND1
RAB2A H3C1 CDK4 EDRF1 CEP162 RPS19 RBMX ZNF362 HTR1D KIAA0509 FOXN3-AS2 YTHDC2 RPS12 AGGF1 PTPRJ ZNF695 CYP4A22 FMO6P H2AZ1 ZNF586 HMGB1 ANKRD36BP2 SUZ12 GNPTAB RPL24
